Gene set: Varying Degrees Non-Alcoholic Normal-Weight GSE126848 3
Species: Homo sapiens
Database: Enrichr library RNAseq Automatic GEO Signatures Human
Study: GSE126848
Set type: genes differentially expressed between conditions of a GEO RNA-seq study

Up-regulated or higher (250):
AAGAB, AC090498.1, ACTR10, AJUBA, ALG14, ANAPC10, ANKDD1A, APOL3, ARF4, ARPC5, ARRDC4, ATG4A, ATG5, ATP5MJ, ATP5PB, ATP6V0B, BAX, BECN1, BICDL1, BIRC3, BIRC5, BMAL2, BORCS7, BPNT1, C11orf98,
CAPG, CCDC107, CCDC198, CCDC90B, CCNC, CCT4, CD24, CD52, CDKN1A, CETN3, CKS2, CMSS1, COL1A2, COX6B1, COX7B, CTB-63M22.1, CTD-2192J16.15, CTRL, CXCL10, CXCL9, CYB561, CYB561D2, CYCS, CYSTM1, CYTH2,
DCAF13, DHRS4L2, DHRS7B, DIABLO, DSN1, DTNA, DUSP8, DYNLL1, DYNLT1, EEF1A1P13, EEF1A1P9, EEF1E1, EFCAB11, EIF2S2, ELMOD2, ELOC, EMC8, EPPIN, EXOSC8, FAABTP, FABP1, FABP5, FAIM, FAM111B, FAM177A1,
FBXO44, FCAMR, FEN1, FGF2, FKBP14, FKBP2, FOXM1, FRG1, GCSHP5, GGCT, GINS2, GNG10, GOLT1B, GORAB, GTF2F2, H2AZ1, HAT1, HEATR3, HMGN1, HMMR, HS3ST2, HSPE1P3, IAH1, IFI27L1, IL32,
ITPKC, JAML, KATNBL1, KCNJ5, KPNA2, KRT8, LACC1, LACTB, LAMA3, LEAP2, LECT2, LOC102724594, LRP11, LSM5, LYPLAL1, LYRM2, MACROH2A2, MAD2L1, MANF, MEAF6, MED18, MGAT2, MPV17L2, MRPL1, MRPL13,
MRPL44, MRPL47, MRPL51, MRPS21, MRTO4, MYCBP, MYL6, NDUFAF5, NDUFAF6, NMI, NMNAT1, NOP10, NRBF2, NUDT1, OCIAD2, OPTN, PCNA, PDCD6, PDCL3, PFDN6, PGAM5, PHF23, PKMYT1, PLGRKT, PLIN4,
PLPP6, PMVK, POLR1H, POLR2J4, PPA1, PPP1R14BP3, PSMA2, PSMA3, PSMA7, PSMD14, PSMG3, PTPA, PTPN2, PTTG1, RAB32, RAB5IF, RBM22P2, RFC4, RMDN3, RNF115, RP11-673C5.1, RP11-756A22.7, RP11-761N21.2, RPA3, RPL24P2,
RPL36A, RPL7L1, RPS27L, RTN4IP1, S100A14, S100A4, SELENOS, SEM1, SERPINB8, SERPINE1, SETD6, SGCB, SLC25A33, SMIM11B, SMIM12, SMIM7, SMYD2, SNAP25, SNRNP35, SNX11, SRP19, SRP9, SRPRB, SRSF3, STMP1,
SUB1, TAF11, TAF15, TBC1D7, TEX30, THAP12, THY1, TIMM17A, TMEM126B, TMEM138, TMEM141, TMEM154, TMEM263, TMSB10, TNFRSF12A, TOMM40L, TOR3A, TP53I3, TRAPPC13, TREM2, TRIAP1, TRMT10C, TRPM8, TSC22D1, TSPAN17,
TTC9, TXNDC17, TXNDC9, TYMS, UBD, UBE2B, UBL5, UBTD2, UBXN2A, UQCC2, UQCRFS1, VAMP8, VLDLR, VPS29, WWC1, ZCCHC17, ZNF200, ZNF271P, ZNF32, ZNF410, ZNF563, ZNF564, ZNF665, ZNG1E, ZWINT

Down-regulated or lower (250):
AASS ABCA6 AC090094.1 AC243587.1 ACVRL1 ADGRF5 AFF1 AGAP1 AKAP12 AL109923.1 ALDH6A1 ALKBH5 AOX1 AQP11 ARHGAP1 ARHGAP35 ASS1 ATG2A ATN1 ATP13A2 BASP1 BCL9L BMP6 BRPF3 BRWD3
C1QC CALCOCO1 CD163 CD38 CD5L CDC42BPB CDH2 CDH23 CDH5 CDS2 CETP CFD CFP CITED2 CKS1BP3 CLASP1 CLEC4G COBLL1 COX6A1P2 CPEB3 CPNE2 CPS1 CPSF1 CR1 CREBBP
CRHBP CSF1R CTC-429P9.4 CTD-2319I12.10 CUL9 CXCL16 CYBB CYP4F11 DCHS1 DEPDC5 DICER1 DLC1 DUSP7 DYSF ECE1 EDC4 EHD3 EP300 EPB41L3 ESRP2 ETS1 ETV5 EXOC3L2 FGFRL1 FLT1
FLT4 FNBP1 FOLR2 FXYD6 FZD5 GCDH GFRA2 GIMAP8 GNMT GPR137B GUCD1 HAAO HCFC1 HEATR5B HIPK2 HMGN2P5 HMOX1 HOGA1 IL10RA INS-IGF2 IQGAP1 ITPR2 JUP KAT6A KDR
KHSRP KIF1B KIF26A KLHL11 LBR LDB2 LGMN LILRB5 LIMCH1 LIX1L LMTK2 LRP1 LRP5 LSM12P1 LYVE1 MAN1C1 MAN2B2 MARCO MED12 MED13L MINK1 MPEG1 MRC1 MTA1 MXI1
NCOA3 NCOR2 NDST3 NFIX NFYC NOS3 NOTCH1 NPR1 NRP2 NTN4 NUDT4 NUMA1 P2RY13 P3H2 P4HA1 PARP14 PARP4 PC PCED1A PDCD1LG2 PDE2A PFKFB3 PHF8 PHLPP1 PITPNM3
PLEC PLEKHA2 PLEKHM3 PLXNB2 PLXND1 POLR2A POM121 POM121C PPARA PPFIBP1 PPP6R2 PRKAR1A PRLR PRR14L PTPRB PTPRK PTPRS QRICH1 R3HDM2 RAB43P1 RABGAP1 RAPGEF1 RBMS2 RERE RGL1
RIMOC1 RNASET2 RNF152 RNF169 RNF44 ROBO4 RP1-317E23.6 RP11-162P23.2 RP11-400G3.5 RP11-438J1.1 RP11-463D19.2 RP11-644F5.10 RP11-80H5.5 RPTOR SARDH SASH1 SCLY SDC3 SEC14L1 SERINC3 SIGLEC1 SIGLEC11 SKI SLC16A1 SLC20A2
SLC23A2 SLC7A2 SLC7A8 SLC8A1 SMARCC2 SMOC1 SMTN SORBS1 SOX18 SP1 SPEN SPIC SPSB4 SPTBN2 SPTLC1P1 SRP9P1 STAB1 STAB2 STK4 STYX SUN2 TBL1XR1 TCAF1P1 TCF7L1 TEK
TGFBR3 THRAP3 TIAM1 TIMD4 TIMP2 TINAGL1 TJP2 TMEM94 TNFRSF1A TNS2 TSC2 TSPAN18 TUBGCP3 TUT7 UBE4B UPF1 UQCRFS1P1 UTRN VCAM1 VSIG4 WDFY3 ZBTB10 ZC3H18 ZC3H4 ZNF407
